# Cepharanthine_SNU-423

Organism: Homo sapiens
Source: Harmonizome dataset Tahoe Therapeutics Tahoe 100M Perturbation Atlas
Set type: drug perturbation
Association: gene-drug perturbation associations by differential expression of gene following drug perturbation
Measurement: gene expression by RNA-seq

Cepharanthine perturbation in SNU-423 cell line (Tahoe Therapeutics)

Increased expression (100):
- FTH1 (ferritin heavy chain 1)
- COL6A3 (collagen type VI alpha 3 chain)
- ADM (adrenomedullin)
- MYH9 (myosin heavy chain 9)
- FN1 (fibronectin 1)
- VEGFA (vascular endothelial growth factor A)
- EEF2 (eukaryotic translation elongation factor 2)
- TMSB4X (thymosin beta 4 X-linked)
- NDRG1 (N-myc downstream regulated 1)
- CALR (calreticulin)
- IGFN1 (immunoglobulin like and fibronectin type III domain containing 1)
- IGFBP3 (insulin like growth factor binding protein 3)
- SMAD3 (SMAD family member 3)
- SPTBN1 (spectrin beta, non-erythrocytic 1)
- HLA-B (major histocompatibility complex, class I, B)
- HSP90B1 (heat shock protein 90 beta family member 1)
- TRIO (trio Rho guanine nucleotide exchange factor)
- NAV2 (neuron navigator 2)
- FLNB (filamin B)
- P4HA1 (prolyl 4-hydroxylase subunit alpha 1)
- SFTPA2 (surfactant protein A2)
- APP (amyloid beta precursor protein)
- RPL7A (ribosomal protein L7a)
- KCNMA1 (potassium calcium-activated channel subfamily M alpha 1)
- PDE10A (phosphodiesterase 10A)
- ANXA2 (annexin A2)
- PPP1R15A (protein phosphatase 1 regulatory subunit 15A)
- B2M (beta-2-microglobulin)
- HSP90AB1 (heat shock protein 90 alpha family class B member 1)
- SDC4 (syndecan 4)
- FMNL2 (formin like 2)
- ZMIZ1 (zinc finger MIZ-type containing 1)
- COL5A1 (collagen type V alpha 1 chain)
- CEP250 (centrosomal protein 250)
- UBA6 (ubiquitin like modifier activating enzyme 6)
- ITGA3 (integrin subunit alpha 3)
- AHNAK (AHNAK nucleoprotein)
- HIVEP2 (HIVEP zinc finger 2)
- PLOD2 (procollagen-lysine,2-oxoglutarate 5-dioxygenase 2)
- DDIT4 (DNA damage inducible transcript 4)
- BNIP3 (BCL2 interacting protein 3)
- CTSB (cathepsin B)
- HLA-C (major histocompatibility complex, class I, C)
- HSPA9 (heat shock protein family A (Hsp70) member 9)
- MLPH (melanophilin)
- HOOK2 (hook microtubule tethering protein 2)
- NFE2L1 (NFE2 like bZIP transcription factor 1)
- COL6A2 (collagen type VI alpha 2 chain)
- LOXL2 (lysyl oxidase like 2)
- EEF1A1 (eukaryotic translation elongation factor 1 alpha 1)
- PPFIA4 (PPFI scaffold protein A4)
- APLP2 (amyloid beta precursor like protein 2)
- MYOF (myoferlin)
- FLNA (filamin A)
- BASP1 (brain abundant membrane attached signal protein 1)
- PPARD (peroxisome proliferator activated receptor delta)
- OPTN (optineurin)
- YWHAZ (tyrosine 3-monooxygenase/tryptophan 5-monooxygenase activation protein zeta)
- LRRFIP1 (LRR binding FLII interacting protein 1)
- OGA (O-GlcNAcase)
- ITPR3 (inositol 1,4,5-trisphosphate receptor type 3)
- MXI1 (MAX interactor 1, dimerization protein)
- ARRDC3 (arrestin domain containing 3)
- PFKFB3 (6-phosphofructo-2-kinase/fructose-2,6-biphosphatase 3)
- YEATS2 (YEATS domain containing 2)
- BACE2 (beta-secretase 2)
- LDHA (lactate dehydrogenase A)
- TNS3 (tensin 3)
- MT2A (metallothionein 2A)
- SHB (SH2 domain containing adaptor protein B)
- HLA-A (major histocompatibility complex, class I, A)
- KIRREL1 (kirre like nephrin family adhesion molecule 1)
- NEK6 (NIMA related kinase 6)
- GADD45B (growth arrest and DNA damage inducible beta)
- JUN (Jun proto-oncogene, AP-1 transcription factor subunit)
- KDM3A (lysine demethylase 3A)
- THBS2 (thrombospondin 2)
- PRELID2 (PRELI domain containing 2)
- TGFBI (transforming growth factor beta induced)
- PGK1 (phosphoglycerate kinase 1)
- TRAM2 (translocation associated membrane protein 2)
- SF3A1 (splicing factor 3a subunit 1)
- EIF4B (eukaryotic translation initiation factor 4B)
- ADAMTS14 (ADAM metallopeptidase with thrombospondin type 1 motif 14)
- AKAP12 (A-kinase anchoring protein 12)
- ANXA1 (annexin A1)
- FAM219A (family with sequence similarity 219 member A)
- PPP1R18 (protein phosphatase 1 regulatory subunit 18)
- HELZ (helicase with zinc finger)
- RPL4 (ribosomal protein L4)
- RAD23B (RAD23 nucleotide excision repair protein B)
- GRIN2A (glutamate ionotropic receptor NMDA type subunit 2A)
- KIF13A (kinesin family member 13A)
- TNIP1 (TNFAIP3 interacting protein 1)
- P4HB (prolyl 4-hydroxylase subunit beta)
- COL6A1 (collagen type VI alpha 1 chain)
- EIF3D (eukaryotic translation initiation factor 3 subunit D)
- FAM13A (family with sequence similarity 13 member A)
- HSPA8 (heat shock protein family A (Hsp70) member 8)
- RPS3 (ribosomal protein S3)

Decreased expression (100):
- VIM (vimentin)
- VCL (vinculin)
- SCD (stearoyl-CoA desaturase)
- GLIS3 (GLIS family zinc finger 3)
- BICC1 (BicC family RNA binding protein 1)
- HMGA2 (high mobility group AT-hook 2)
- EXT1 (exostosin glycosyltransferase 1)
- KYNU (kynureninase)
- PAPPA (pappalysin 1)
- IQCJ-SCHIP1 (IQCJ-SCHIP1 readthrough)
- ACSL4 (acyl-CoA synthetase long chain family member 4)
- NABP1 (nucleic acid binding protein 1)
- DCBLD2 (discoidin, CUB and LCCL domain containing 2)
- ZSWIM6 (zinc finger SWIM-type containing 6)
- CTSD (cathepsin D)
- IER3 (immediate early response 3)
- ZMYND8 (zinc finger MYND-type containing 8)
- RPS24 (ribosomal protein S24)
- TFPI (tissue factor pathway inhibitor)
- CDH13 (cadherin 13)
- TPT1 (tumor protein, translationally-controlled 1)
- MARCKS (myristoylated alanine rich protein kinase C substrate)
- PNRC1 (proline rich nuclear receptor coactivator 1)
- FRMD4A (FERM domain containing 4A)
- ATRX (ATRX chromatin remodeler)
- LAMP2 (lysosome associated membrane protein 2)
- IFIT3 (interferon induced protein with tetratricopeptide repeats 3)
- RAI14 (retinoic acid induced 14)
- HIF1A (hypoxia inducible factor 1 subunit alpha)
- FTL (ferritin light chain)
- TMSB10 (thymosin beta 10)
- PHLDA1 (pleckstrin homology like domain family A member 1)
- NAP1L1 (nucleosome assembly protein 1 like 1)
- HMGA1 (high mobility group AT-hook 1)
- CLIC4 (CLIC family member 4)
- PARP14 (poly(ADP-ribose) polymerase family member 14)
- ARFGAP3 (ARF GTPase activating protein 3)
- DIAPH2 (diaphanous related formin 2)
- ERBIN (erbb2 interacting protein)
- GNB1 (G protein subunit beta 1)
- ZBTB20 (zinc finger and BTB domain containing 20)
- UBE2E2 (ubiquitin conjugating enzyme E2 E2)
- DST (dystonin)
- RPLP0 (ribosomal protein lateral stalk subunit P0)
- FNDC3B (fibronectin type III domain containing 3B)
- SDK1 (sidekick cell adhesion molecule 1)
- COL1A1 (collagen type I alpha 1 chain)
- IL1RAPL1 (interleukin 1 receptor accessory protein like 1)
- ATP2B1 (ATPase plasma membrane Ca2+ transporting 1)
- TAPBP (TAP binding protein)
- SIPA1L1 (signal induced proliferation associated 1 like 1)
- KLHL5 (kelch like family member 5)
- RRBP1 (ribosome binding protein 1)
- PTPRK (protein tyrosine phosphatase receptor type K)
- ITGB1 (integrin subunit beta 1)
- PHLDB2 (pleckstrin homology like domain family B member 2)
- CENPF (centromere protein F)
- INSIG1 (insulin induced gene 1)
- RPS21 (ribosomal protein S21)
- PALLD (palladin, cytoskeletal associated protein)
- TOP2A (DNA topoisomerase II alpha)
- ZFAND3 (zinc finger AN1-type containing 3)
- SOX5 (SRY-box transcription factor 5)
- C6orf62 (chromosome 6 open reading frame 62)
- NAMPT (nicotinamide phosphoribosyltransferase)
- TAX1BP1 (Tax1 binding protein 1)
- RPL34 (ribosomal protein L34)
- ARL6IP1 (ARL6 interacting reticulophagy regulator 1)
- NRN1 (neuritin 1)
- BRIP1 (BRCA1 interacting DNA helicase 1)
- ZBTB38 (zinc finger and BTB domain containing 38)
- IRF2BP2 (interferon regulatory factor 2 binding protein 2)
- PTPN12 (protein tyrosine phosphatase non-receptor type 12)
- IFI6 (interferon alpha inducible protein 6)
- CASK (calcium/calmodulin dependent serine protein kinase)
- TMEM132D (transmembrane protein 132D)
- SLC38A1 (solute carrier family 38 member 1)
- PMP22 (peripheral myelin protein 22)
- MAPK8 (mitogen-activated protein kinase 8)
- PLSCR1 (phospholipid scramblase 1)
- COL1A2 (collagen type I alpha 2 chain)
- INHBA (inhibin subunit beta A)
- STXBP5 (syntaxin binding protein 5)
- GNAS (GNAS complex locus)
- UBE2V1 (ubiquitin conjugating enzyme E2 V1)
- RAB7A (RAB7A, member RAS oncogene family)
- RPL35A (ribosomal protein L35a)
- FBXO11 (F-box protein 11)
- COL8A1 (collagen type VIII alpha 1 chain)
- EDIL3 (EGF like and discoidin domains 3)
- ZFP36L1 (ZFP36 like 1 zinc finger CCCH-type)
- TAS2R14 (taste 2 receptor member 14)
- MAML2 (mastermind like transcriptional coactivator 2)
- ZNF644 (zinc finger protein 644)
- TAGLN2 (transgelin 2)
- HNRNPC (heterogeneous nuclear ribonucleoprotein C)
- STAT1 (signal transducer and activator of transcription 1)
- SRGN (serglycin)
- ZFYVE16 (zinc finger FYVE-type containing 16)
- SMURF2 (SMAD specific E3 ubiquitin protein ligase 2)
